# LY-2801653

Organism: Homo sapiens
Source: Enrichr library LINCS L1000 Chem Pert Consensus Sigs
Set type: genes differentially expressed after treatment with a drug or compound
Resource: https://maayanlab.cloud/sigcom-lincs/#/Download

Up-regulated or higher (249):
ACOT9, ACTG2, ACTN1, ADAMTSL3, ADARB1, ADD3, ADGRA3, ADGRG6, ADIRF, ADRB2, AGPAT5, AHSP, AKT3, AMIGO2, ANK2, ANXA3, APOE, AREG, ASAP1, ASAP2, AUTS2, AXL, BBX, BHLHE41, BMP4,
CA2, CALD1, CARMIL1, CASP1, CAVIN1, CAVIN2, CCND1, CCR2, CD36, CD69, CD74, CDC42EP3, CEBPA, CELSR1, CEP68, CFD, CLC, CLNS1A, COL14A1, COL4A5, COL4A6, COL9A3, CPA3, CPOX, CPVL,
CST1, CSTA, CXCL12, CYP24A1, CYP4B1, DDX10, DDX21, DEFA4, DEPTOR, DKK1, DPEP1, DPYSL2, DTX4, DUSP7, EHBP1, EHF, EIF2S3, ELANE, EML4, EPAS1, EREG, ERVMER34-1, EXPH5, FAM171A1, FBLN1,
FCER1A, FCN1, FGFR2, FGFR3, FHL1, FHOD3, FLRT3, FOXF2, FRMD4B, FUBP1, FZD6, GAB2, GABRP, GAS1, GMPR, GNA15, GPX7, GSN, GUCY1A1, HACD1, HBB, HBD, HGF, HNRNPH3, HPGD,
ID4, IGLL1, IL7R, ITGA6, IVNS1ABP, JARID2, JCHAIN, JRKL, KANK1, KAZN, KCTD12, KRT23, KRT5, KRT81, LAMA5, LAPTM4B, LDB3, LDLRAD4, LEF1, LEPROTL1, LMOD1, LTBP1, LTBP3, LTF, LY6E,
MATN2, MBP, MFAP5, MFHAS1, MME, MMP7, MN1, MNDA, MPO, MS4A3, MSANTD2, MYB, MYC, MYCN, MYH10, MYLK, NACC2, NARS2, NEDD4, NFKB2, NOLC1, NOS3, NOTCH1, NQO2, NRIP1,
NVL, OGN, OLFM4, OLFML3, PAK1, PAK1IP1, PAN2, PBX1, PCDH9, PCOLCE2, PDP1, PDZD8, PDZRN3, PF4, PID1, PIK3R1, PKP4, PLAT, PLN, PLXNA1, PLXNB1, PNMA8A, POLR1D, PPBP, PPM1H,
PPOX, PPP1R3C, PRAME, PRELP, PRG2, PRIM1, PRKCQ, PRNP, PROM1, PSAT1, PSTPIP2, PTGER2, PTGER4, PTGIS, PTPN14, QPCT, RCN1, RHOBTB1, RIN2, RIPK4, RNASE2, RTN2, S100A12, S100A8, S100A9,
S100P, SACS, SCGB1D2, SCGB2A1, SCML1, SCUBE2, SEMA3C, SERPINF1, SFRP1, SIGMAR1, SLC1A5, SLC22A3, SLC24A3, SLC25A37, SLC30A1, SLC39A8, SLC4A7, SLIT2, SMC1A, SMTN, SORBS1, SORL1, SPTBN1, SRC, SRPX,
ST6GAL1, STT3A, SUB1, SUPV3L1, SYT1, TAL1, TCN1, TFCP2, TGFBR2, TGFBR3, THAP12, THBS1, TIMP3, TOX3, TPM2, TRAF5, TRIM29, TRPC1, TSPYL5, TTC27, UBE2G2, UTRN, WT1, ZFP36L2

Down-regulated or lower (246):
AMPH FIG4 CADM1 ABHD4 TCIM CHIC2 C4BPA CAPN2 SLPI G6PD TFF3 ALOX15B ABHD3 MGP YME1L1 ALDH3A2 CCL13 NPC2 DEFB4A RETREG2 SPATS2L CPM ISG20 NEDD8 HSD17B12
UCHL1 RGS4 DRC9 STXBP6 GLRX MET TMEM255A ATP8A1 AKR7A2 GDE1 ASL DMBT1 CLCA1 VAPA SUV39H1 CRIP1 CCL21 CHL1 GOLM1 KCNE4 COPE MSRB1 PHLDA2 GSTM3 TSPAN8
PPP1R13B GADD45B PSME2 ARPC2 PCDH17 RGS3 CREM RAB25 SNX3 LRP10 AKR7A3 CLDN7 PINK1 POLD4 IFI30 TSPAN1 SCG3 PIP HDAC1 EIF4A3 PPM1A MT1G GNB1 RAMP1 SPRR2B
AGR2 MBOAT7 SLC4A4 NRN1 CNPPD1 JUNB TFPI TMEM100 IGFBP5 SH3BP4 SLC2A5 STX12 HSPB1 ISG15 TMEM45A PFKP SLC17A7 PCK1 CYB5A ENO1 TMSB15A DNAJB2 MEF2C CLDN10 NUDT9
PDE1A AKR1B10 NAP1L3 FZD5 AQP4 MT1E AP2S1 ACSS3 PRDX1 GCLM LYPD3 GSTA4 KCMF1 SULT1A1 CNR1 SELENOT DAD1 CLDN4 CLTB STK17A CD59 ARPP19 MXRA7 HEY1 MREG
CPE HOPX NKX2-1 ATP6V0E1 NRCAM TPM4 FABP7 PNOC PIK3R3 IFT25 KRT7 CLEC2B PRSS21 LY96 HLA-C CHRNA9 MPPE1 ITGAE LMO3 EFNB2 MAGEA6 DHRS2 MAP1LC3B CREB1 COMT
GOLT1B MAP2 CCL18 TMEM176A SFTPC HLA-DQA1 LANCL2 FNDC3A JPT1 PITPNC1 NDFIP1 ID3 SWAP70 FKBP11 MAPK13 CD55 PCSK1 EPS8 PLOD2 NMB APOC2 TDO2 MYL12B SNAP29 CXCL8
SST GNAI1 CTSE TUBA4A IFI16 CASP7 PIPOX TXNDC9 ARL8B SPARCL1 PPFIBP2 KRT17 DEPP1 RAB20 TRAPPC3 MAGEA12 FOXG1 CDK2AP2 RND3 IL33R TRIP6 AHCYL2 ARF1 TGFA SLC1A1
GSTT1 MAOA PTPRN2 MBIP TRAF4 VAMP5 TLR4 SPP1 SLC25A14 MT1F HTATIP2 MAGEA3 ITGA3 OPN3 EGR3 KRT19 POLR2J HSP90AA1 PLAAT4 SCG2 SNAP25 MT3 UBB HMGCL SFTPA2
SPTSSA GLA CD37 AIM2 NDP TMEM176B MT1X TWF1 GALE RBM3 CP RAB7A SQSTM1 SEL1L3 ELOVL5 CAPZB S100A10 IL13RA2 IFRD2 PLA2G2A HLA-B
